Markers Of Substantia Innominata In Basal Forebrain PMID22996553
Mus musculus, Enrichr library HDSigDB Mouse 2021

Study: PMID:22996553
Set type: gene signatures collected for Huntington's disease research
Resource: https://www.hdinhd.org/

Genes (28):
- Adora2a (adenosine A2a receptor)
- Batf3 (basic leucine zipper transcription factor, ATF-like 3)
- Bspry (B-box and SPRY domain containing)
- Calb1 (calbindin 1)
- Crym (crystallin, mu)
- Fgf13 (fibroblast growth factor 13)
- Gpr149 (G protein-coupled receptor 149)
- Gpr6 (G protein-coupled receptor 6)
- Gpr88 (G-protein coupled receptor 88)
- Hpca (hippocalcin)
- Hspb3 (heat shock protein family B (small) member 3)
- Lamp5 (lysosomal-associated membrane protein family, member 5)
- Mme (membrane metallo endopeptidase)
- Pcp4 (Purkinje cell protein 4)
- Pde10a (phosphodiesterase 10A)
- Pde1b (phosphodiesterase 1B, Ca2+-calmodulin dependent)
- Pdyn (prodynorphin)
- Pla2g3 (phospholipase A2, group III)
- Rgs9 (regulator of G-protein signaling 9)
- Robo2 (roundabout guidance receptor 2)
- Sag (S-antigen, retina and pineal gland (arrestin))
- Sbsn (suprabasin)
- Sema3e (sema domain, immunoglobulin domain (Ig), short basic domain, secreted, (semaphorin) 3E)
- Slc17a8 (solute carrier family 17 (sodium-dependent inorganic phosphate cotransporter), member 8)
- Slc18a3 (solute carrier family 18 (vesicular monoamine), member 3)
- Slc35d3 (solute carrier family 35, member D3)
- Syndig1l (synapse differentiation inducing 1 like)
- Tac1 (tachykinin 1)
